Gene set: BA-84-TD72_10uM
Species: Homo sapiens
Database: Harmonizome dataset NIBR DRUG-seq U2OS MoA Box Gene Expression Profiles
Description: Dose=10uM, Azd-8055, mTOR Complex 2 (mTORC2) Inhibitors;catalytic mTOR inhibitor;mTOR Complex 1 (mTORC1) Inhibitors targeting MTOR (Novartis, 25262965)
Link: https://pubchem.ncbi.nlm.nih.gov/compound/25262965
Set type: drug perturbation
Association: gene-drug perturbation associations by differential expression of gene following drug perturbation
Measurement: gene expression by RNA-seq

Increased expression (607):
VIM, RPL13A, MT1E, MT2A, RPL19, NNMT, RPS9, NPC2, RPL3, ITM2C, RPL7A, RPL18, RACK1, RPL10A, TIMP1, CTSB, RPS18, RPL36, RPL28, GRN, IL18, RPL15, RPS11, SQSTM1, RPL27A,
RPL37, RPS5, RPL38, EIF1, RPL12, RPLP1, RPL32, ZNF581, RSL24D1, IMPDH2, RPL29, RPLP2, UBC, C19orf33, UBALD2, CSNK2B, RPS19, EEF1D, KISS1, RPS28, CD63, UBA52, MRPL13, RPS10, RPS21,
BEX2, NOP53, RPL18A, CATSPER1, RPL4, SLC25A6, RPS3, RPL26, ACTG1, SELENOM, DMKN, CCN2, ATP5MC2, RPL23, HLA-E, SERPINE1, RPL41, KRT18, RPS24, CD44, PFDN5, POLR1D, GPX4, VAT1, DEFB103B,
GLRX, EEF1A1, TRIP6, ETHE1, RPL35A, HDAC5, APEX1, HMGA1, GRINA, FAU, RPS27, MGST3, SERF2, KRT17, GABARAP, PHB2, RPS8, CLTA, RPL27, RPL31, WDR45, PMEPA1, TSTD1, EIF3D, RPS13,
IGFBP7, RPL34, DNPH1, EIF3C, VPS28, NBEAL1, SFTPA2, SAT2, ITGB5, S100A6, FTL, C6orf15, RPS4X, EIF3K, RPS15, ABHD14A-ACY1, RNASEK, RRAS, TPT1, RPL30, MDK, RPL35, RPS16, C12orf57, RFNG,
RBMS2, SMIM29, SLC25A37, PPP1R15A, UBXN1, RPS29, RPL5, BLVRB, RPS27A, CHURC1-FNTB, RPS25, TXNIP, TAGLN, ABTB1, TOM1, HS1BP3, AIG1, RPL22, GRHPR, LETMD1, PPP1R13L, BLOC1S1, ERGIC3, ETNK2, TMSB10,
COX6B1, KIFC3, YIPF3, EXOSC5, MZT2A, DLGAP4, TPM2, ETV4, SSR3, EIF3H, HSP90AB1, MPG, LGALS3, SPNS1, HEXA, TRAPPC6A, CAV1, AKR1A1, NDRG1, ALKBH7, NPDC1, PHC2, RPL14, TMEM256, EVA1A,
OCIAD2, MAGED2, CTSD, VGF, DCDC2C, RPLP0, NENF, RPL36A-HNRNPH2, MCRIP1, LRRC75A, SSR4, RPS26, TNFRSF12A, ATRAID, TIMP2, TGFB1I1, RPP25L, ITGA3, DPP7, RPS20, PABPC4, OPTN, ATP6V1F, GSTO1, ACD,
POLL, RNF181, COL4A2, RPL36AL, MT1H, CST3, WBP2, SLC25A5, MAFF, PRDX5, YPEL3, C8orf82, UBXN6, SCAND1, YBX3, COMTD1, TP53I3, DDOST, EIF3L, RPL23A, EGFL7, MIMS2, COX5B, MMP2, CASP4,
TMEM258, PRR9, VSTM1, RBMX, GDF15, NATD1, MFGE8, RPS6, RPL6, EEF1B2, WASF2, PPP3CA, POLD4, RPSA, CTSA, MYL12B, SPSB3, GABARAPL1, NDUFB4, SLC41A3, SMAGP, RXRB, EIF3F, NOB1, AURKAIP1,
TMEM141, IFITM2, RPL9, NFKBIL1, SELENOH, MZT2B, FCGRT, PPP1R18, PSG4, CSTB, PCID2, ACTR1B, ERP29, OXA1L, NBR1, HLA-A, NT5C, VMP1, CTSF, HRNR, FBXO32, ZNRD2, NLE1, OS9, C11orf68,
MFSD2B, EDN1, MT1X, TRMT112, AHCY, ANKRD1, GMFG, HCFC1R1, UXT, SNAPC2, PSME1, MRPL10, RPP21, RPS12, DDTL, TMEM101, DALRD3, PQBP1, HBP1, MRNIP, SUMF2, CYSTM1, INO80B, HGS, EIF4B,
MXD4, TMEM120A, IFI27L2, CTDSP1, NUDT21, ARHGEF18, GADD45B, TMBIM1, FUOM, PTPN18, ABHD14B, DNMBP, CLIP3, RPL17-C18orf32, MPST, UBB, S100A13, CDT1, MYCT1, TMEM45A, GAS6, RPS2, RPS7, PLXNA2, PSMD4,
HSD17B14, SERPING1, RFTN1, GOLT1A, DUSP12, TMBIM6, CLCN7, AMDHD2, RGL2, TOLLIP, CCDC142, POLM, PABPC1, TMEM69, DYSF, CTDSP2, SH3PXD2A, AMIGO2, RPS17, ARHGEF28, NSMCE1, SERINC3, KLF6, CRTAP, METTL27,
CCNB1IP1, CD59, ABL2, NME3, OST4, ZNF90, MYL12A, PCBP2, PSMB4, C5orf46, MYL6B, C1orf50, BBC3, WBP1, CHMP1B, TRIM56, CLIC1, DDIT3, LAMA1, SNRPD2, YPEL1, RPS3A, PLP2, CSKMT, RSL1D1,
FN1, MRC2, BEX4, VEGFB, PSMG2, RPS23, RPL39, AADAC, MAF1, EIF2S3, OSER1, INHBA, CREG1, ECI1, MYC, LTBR, RBCK1, KLHL24, UNC13D, LRRC8A, RNASEH2A, TRPT1, LTBP3, NEURL2, TNFRSF14,
EFEMP2, EEF2, NAT9, LSM11, PRR11, HAGHL, COQ8A, LRP10, ODAPH, MED15, DNASE1L1, BOK, PPP1R35, PGM5, ZCRB1, TRIML2, HEBP1, RPL37A, OOEP, CORO2B, WDR13, PXDN, GNPTG, IFITM3, DGAT1,
GSTZ1, ALOXE3, RBP5, LIMD2, SMDT1, ARRDC1, TLCD5, TXNRD2, PGPEP1, LTAP1, AEBP1, CAMK2D, COPA, SAA2, RGS10, DLL3, C11orf71, LRRC41, UFC1, APH1A, PLCD3, SNX8, ZYX, CD22, A1BG,
GET3, TTC9B, MAFK, BBS7, CACNA2D4, TP53I13, AVPI1, NEDD9, RORA, CARD11, RAMP2, PLK3, SPATA20, ATF4, ZNF496, SOX8, TUBA3E, SGSH, DNAL4, RNASE1, NFKB2, ANG, DIAPH2, UROD, MSRB2,
PIN4, NPM1, SHARPIN, GPR176, URGCP-MRPS24, LAMB3, KLF13, ACP6, SHC2, CSAG3, PIK3IP1, RPAIN, AP5Z1, PFN4, RAC2, SLC25A3, ZNF404, IGF1R, RNPEPL1, AUP1, PLEC, GPNMB, TMEM176B, CCL3L1, EXT1,
CC2D2A, ATP2C1, CDKN1C, EEF1G, LY6E, PLD3, COMT, NOA1, PEBP1, TSLIG3C, SYF2, ESM1, CREBRF, LBX2, TMEM198, POLR3D, SETDB1, DPM3, TCEA2, LRPPRC, EIF3G, CYTL1, ATP5PD, CPNE1, IFFO1,
RDM1, DTX3, CYS1, CCDC188, TMEM219, WASHC2A, GTF2F1, SLC2A3, REPS2, NACA, ASGR1, FKBP10, PXDC1, ILK, EMD, WIPI2, PCSK1N, PMM1, PLEK2, HDAC9, UNC93B1, SSR2, CIRBP, TCTN1, PCDH1,
JAGN1, CLEC11A, SPACA9, ZNF853, SYTL3, UCN, ZNF185, SP100, DYNLRB1, MTMR14, FBXO17, SYPL1, WTIP, ADAMTS17, POLR1E, COX7A2L, LIMS3, RNF114, DELE1, CTDNEP1, IGF2R, HMGXB3, LGALS1, TMEM134, PGLS,
STARD3, TEX10, ANTXR1, GSTO2, MARK4, CDH4, CUL7, EXOC7, KDELR1, PHF24, RHOF, SLC6A3, BIRC7, LIMS2, FXYD5, MMP3, DOK5, COX4I1, NHSL2, HNRNPA1, FST, ADGRE5, CST7, CYTH2, GNS,
CITED2, EIF3M, DAZAP2, HEBP2, GPANK1, RPL7, CALCOCO1

Decreased expression (909):
SCD, TPI1, DHRS2, CENPM, BIRC5, SDF2L1, PRDX1, MTHFD2, GPC1, DDIT4, OAZ1, HNRNPAB, NDUFAF8, TFDP1, TUBG1, VPS72, CENPX, PGK1, TFRC, REXO2, DHCR7, PDLIM1, RRM2, TMSB4X, DTYMK,
MYBL2, TUBB4B, EIF4EBP1, ENO1, TUBA1B, EDN2, COTL1, TK1, THY1, SDC1, GLS2, PHGDH, RRP36, DNAJA1, RBM14-RBM4, PSMD2, NDUFS6, TXNL4A, SIVA1, HMGCS1, FASN, FEN1, HSPA1A, CYCS, KRT75,
MCM3, DHCR24, POLR3K, POP7, KRT10, CHAC1, TIMM8B, CCDC167, HNRNPA2B1, RANBP1, XRCC6, SUMO2, AP1M2, C11orf24, HNRNPD, SRSF9, ATP5MC1, ATOX1, CCNE1, MELK, PGP, FADS2, ACOT7, SRSF7, MTCH1,
CSE1L, SRSF2, DYNLL2, DNMT1, GPT2, MRPS7, EDARADD, CDC6, FKBP4, ERG28, DEF8, C1orf122, NME1, TIMP3, PSMG3, LDHA, LSM7, DNAJC9, YBX1, SNRNP25, TBCD, UQCRQ, ITGAE, FDFT1, LRR1,
CCT7, VCP, APLP1, ECHS1, CXCL14, LSM4, UQCR10, SH3D19, YWHAQ, GPX1, STMN1, NDUFB2, PUF60, CALM1, MRPL20, MAGED1, PDZD2, SOAT2, POLR2E, CNN3, DYNLL1, PFDN1, TYMS, MRPL30, UQCC2,
GLIPR2, TSEN15, SRMS, TUBA3C, LOC112694756, CDK2AP2, PSMD1, IRAK1, PSME3, SERPINH1, TEDC2, POLR2L, NDUFA9, PHLDA2, MAGEA3, DAG1, TOMM5, NAA38, NUDC, CALR, USB1, RAB5IF, AP2M1, GSTM4, CAVIN1,
E2F1, USP5, CAPZA1, MARCKSL1, MYL6, GUK1, MRPS34, RAN, AKR1B1, TRIP13, PSMC3, S100A10, COPS9, UQCC3, SNRPB, MICOS10, PSMC5, ELAVL1, PLCXD1, JPT1, FANCA, SLC25A10, LAPTM4B, FSCN1, RPN1,
PTMA, TMED9, LMNA, MRPL14, SNRPC, SNRPG, HMBS, TIMM23, EXTL3, EIF3B, HSD17B10, CRYAB, PCMT1, LSM10, ERH, MAGEA1, DNAJC8, PGAM4, RANGAP1, HDGF, PPIF, DENR, EIF4G2, NEDD8, KCNJ3,
PSMD8, ILF2, SEC13, CDC45, SREBF1, ATP5PF, MAPK1IP1L, TOMM40, PFN1, CCT5, TMEM109, LETM1, PSAT1, UBE2C, CNDP2, MRFAP1, CYB5B, RAB7B, EBNA1BP2, CCND3, CALB2, EHD4, NME4, MAP7D1, EI24,
NES, EIF4A3, ZNHIT1, UBL4A, YKT6, SRSF3, PSMC4, TIMM13, MSMO1, PKM, POLD2, YWHAH, TRIM16, ZCCHC17, DCTPP1, NOP56, MRPL41, WDR62, SEC61B, GINS2, AURKA, HIGD1A, CYB5A, HSPB1, MAB21L4,
HSPA5, HACD3, STUB1, MCM6, NUDT15, RNF187, SNRPA1, USP39, MLEC, PGF, PSMD3, EIF5AL1, FSTL1, SLC7A5, ARPC1B, EIF2S1, TXNDC5, RPS27L, AP2S1, MPZL1, RBM8A, SRFBP1, AKIRIN1, RAB8A, FKBP9,
XPO1, AHSA1, STIP1, MCM5, PDXK, TMEM14A, CDKN3, PRPF19, UBE2F, HRCT1, SFXN1, PSMB6, CKAP4, LGMN, CEBPG, DDX3X, FTSJ3, PSMB5, TCF19, TUBB6, CLDN4, IER5, RUVBL1, MICALL1, HSPBP1,
SLBP, COX8A, ALDH1B1, KRT80, IER3IP1, MAPKAPK2, P4HA2, ORC6, LSM1, MBOAT7, PRELID1, TENT5B, TACC3, MAP1B, PYCR1, MEA1, EIF4E2, JDP2, RAD51C, TPST2, ADIPOR2, USP48, NCBP2AS2, MPRIP, SLC25A1,
POTEF, CA12, KRT81, SFPQ, AAGAB, POLR2F, LCTL, UBE2V2, UBE2N, MIEN1, HNRNPC, DNAJB1, RRP7A, GLRX5, CRABP2, SLC25A21, METTL21A, LRRC20, TMEM37, XPO6, JTB, COA1, DBI, CMSS1, C12orf75,
DPH3, EPHB3, EMC8, PPY, TSPAN17, RAB5C, ANAPC11, PPIL1, PPID, PTGES2, PSMD14, CDC25A, SLC31A1, YWHAG, HRAS, RBPMS2, NCAPD3, ZWINT, PPP1R14B, NTHL1, DDX56, NOL12, LAGE3, RFC2, INPP5J,
EXO5, FADD, WTAP, PDAP1, EID1, PSPH, RAP2B, SPAG5, RPS6KA1, CUEDC1, ANXA2, CCT6A, ATP5MF, AURKB, GNB1, MRM2, HNRNPA3, MGME1, ARSI, LRRC59, ACSL3, ATG101, VLDLR, RNPS1, CCL26,
SLC1A5, NPR2, PSMA7, USP9X, ANKRD9, POLR2D, S100A4, COMMD2, MANF, NT5DC2, PLK2, HMOX2, GPATCH4, ABCF1, RARRES2, TMEM255B, DNAJC5, SLC1A4, HES6, AK1, TUBB2A, SND1, SMARCB1, PLOD1, SLC39A3,
CKS1B, PSMD7, SNRNP40, PPP4C, CHCHD1, PDSS1, MCM10, CNOT9, FOXM1, S1PR3, S100A3, CLU, IGFBP5, EFHD2, PLEKHG3, FAM107B, HYOU1, C1QTNF2, MTHFD1, PBK, GTF2A2, KIF23, CRELD2, GINS4, SESN2,
MRPL49, EPDR1, BMP4, HSP90AA1, ADRM1, UNKL, BZW1, ERVK3-1, HDAC8, CALM2, ICMT, SS18, SSRP1, TPD52L2, PRPF4, ZMPSTE24, HYAL2, RELT, LINC02762, ATP5MC3, CBX2, GMPPB, XRCC3, ILF3, TMEM106C,
KDELR2, SLC6A9, E2F2, PTS, CMC2, RHBDD2, IDH1, ATAD3A, DCUN1D5, MAGEA4, NEFL, POLA2, CCDC137, NR2F6, AP1B1, CENPN, CSK, UQCRC1, QDPR, MPDU1, SNRNP70, ARPC5L, ATP5F1B, DEGS1, CENPO,
SPARC, TIMM22, EED, ATP6V0C, SMIM12, RAB1A, PPP2CB, ANXA1, PACSIN3, CENPW, SCAF1, KTN1, EIF2B3, STARD3NL, CCAR2, BRICD5, BNIP2, MOB3B, MRPL48, POLR1B, UBE2L3, PACSIN2, ARPC1A, MED27, ANAPC7,
TARDBP, NCAPH2, SRRT, MORF4L1, DGCR8, PDIA6, FASTKD5, TBCB, PITPNB, PTGES3, SAC3D1, LZTS1, DEPDC1B, DYNLT1, GNG4, BMS1, LBR, CISD3, ROMO1, PUSL1, NSD2, MRPS10, PIK3R3, NUP62, SMARCA4,
ANKRD52, MCM7, PDIA4, OTULIN, CHD1L, ATP5F1E, TRA2B, NUDT16L1, PHLDA1, SUPT16H, ANAPC5, UPP1, RAD51, PARK7, FUS, CDKN2C, GPRIN1, MAPRE1, ABCF2, CCND1, ADI1, BUD31, TRIM58, CBX1, CHST6,
ASRGL1, BOP1, PGRMC1, SRP14, KDM1A, PARP2, PRDX3, EIF6, MRPL12, SLC71A2, SRXN1, PSMC3IP, SFXN5, METAP1, SEPTIN11, CALML4, BIK, POMGNT2, FGF21, RFK, JPT2, UBAC1, PPM1G, PTOV1, CPA4,
FHOD1, TUSC2, SOCS4, CALU, SLC39A14, DDX19A, CDC42, GNA11, MAD2L1, RBM3, RNASE3, DIPK1A, UBL5, YBX2, HNRNPU, UMPS, MYCBP, DKC1, UGP2, PCBP4, HR, KIF3B, FOXP1, ALPP, BABAM2,
WDR45B, UBE2T, HAUS8, SF3B5, RBP1, TEDC1, HNRNPDL, STARD7, UBE2J2, PPP1CC, NXT1, ATAD3B, MMACHC, PANK3, SPCS3, TMEM158, DDB2, PSMA4, CTPS1, NOP2, NOLC1, MFSD2A, NUP93, ISG15, CDPF1,
DPYSL3, CDK2AP1, ZXDB, FTSJ1, MYDGF, CDK1, NELFCD, ZFP36L2, TCF15, GET4, ZNF749, PCNA, PRDX2, EFTUD2, HSPE1, RAD23B, WFS1, WDR4, DDX1, POLE4, NQO1, CACYBP, SAFB, GRB2, CCT2,
DDIAS, CYREN, ASB6, GCLM, ARPC2, HS6ST1, SPATA33, SQLE, RAB27A, HSD17B4, DPP3, WNT11, UQCRFS1, RABIF, MMP16, NUDT5, WNT5A, STARD4, TRIM47, POLR2J, SS18L2, LIMK2, MED10, ZMYND19, AUNIP,
CDR2L, SURF4, DNM1L, PSMD13, SEPHS1, PITHD1, PVR, MKI67, CTDSPL2, VDAC3, WDR18, PSMD11, PTCD1, SGCB, ZCCHC24, PDHX, SH3BP5, ARL6IP5, MAEA, B4GALT1, CHAF1A, RFC5, ZW10, UNG, ALKBH5,
RTCB, ESPL1, TIMCC, TECR, TUBA4A, PGAM5, BOLA3, HAPLN1, TMED1, SUV39H1, CTXN1, ESCO2, COX7A2, PLIN4, TTF2, SEC22C, TPD52, ETS2, RNF7, BCLAF1, CDIP1, TWF1, SAE1, PAPSS2, SDHAF2,
SMIM13, KRT15, TAF13, PPP2CA, LIN7C, S100A2, GATC, RBBP8, MVK, KLHL13, CBFB, ADGRG1, ARF3, CDCA5, BRI3BP, TRA2A, RAD54L, RBX1, POLE3, ATP6V0B, AP1S1, RBBP4, NPPB, EXOSC7, CNOT1,
ALDH3A2, PFDN2, GTF3C5, TAF6, NF2, ENHO, CLSPN, TAF11, MVD, WDR76, TOMM34, RNF4, SMCO4, CCZ1B, SH3BP4, COQ10B, E2F4, NPPC, DR1, PRKRA, SLC6A4, DHX30, ZBTB5, DGCR6L, ARHGEF39,
ADORA1, FAM168B, MTLN, NDUFS8, CCNC, CSTF3, CCNB2, TCOF1, GGH, FDPS, PAPOLA, IDI1, TMEM41B, RHOA, GAS2L1, FANCC, IMPDH1, PCBP1, PANK4, NUP188, ANXA6, ELP6, RAB31, TIGAR, DTL,
HNRNPM, GNPTAB, ANKRD11, ALYREF, PPP5C, SLC7A11, RXYLT1, SV2A, TPX2, SGTA, KRT14, LPCAT3, TPM1, ALAS1, MRS2, ADNP2, PARP1, STRA6, NHP2, HDAC3, NANOS1, MPP2, SNCB, PTTG1, UBE2Z,
WRAP53, GLO1, NDN, PSMA1, PMPCA, NDC1, UBE2K, KIF5B, SLC35A4, KIF18B, NDUFS1, APMAP, PDE7A, GNA12, PITPNM1, ZNF511, LDLR, SAV1, PPP2R2A, EIF2S2, MTHFD1L, GINS1, POLDIP2, USP22, LPIN1,
SNF8, GJD3, MICALL2, POC1A, BUB1B, STON2, SRSF4, ACTR3, GPX8, CDC123, RAI1, KPNA2, CDK5RAP1, SELENOK, RTF2, ATG4B, EHD1, IDH3B, ARPIN-AP3S2, CDKN2D, MROH6, THOP1, GFM2, CCNA2, MCRS1,
RRP12, YWHAE, SRSF1, ARMC6, KIF2C, GDE1, PIK3R4, DCXR, LMNB2
